Set: probucol-592
Species: Homo sapiens
Database: Harmonizome dataset CMAP Signatures of Differentially Expressed Genes for Small Molecules
Set type: small molecule perturbation
Association: gene-small molecule associations by differential expression of gene following small molecule perturbation
Measurement: gene expression by microarray

Increased expression (99):
UMPS, PRRC2A, TRAPPC14, AEN, SLC9A1, FGFR1, NRP1, PDCD4, ZNF783, ATP2A3, VDR, MALL, MMP17, LRRC41, MAPT, GSK3A, ADAM19, RPS2, ZNHIT2, DDX11, ATAD2B, DUS2, AKIP1, SBNO2, DAPK3,
ITIH2, RAD54L, HLA-B, CD44, HAP1, MBP, MAP3K14, UCHL5, ARHGAP32, PIGV, LANCL1, OCRL, MCAM, LHX2, ZNF43, ZSCAN5A, AQP6, PDXK, PLCXD1, TRIM3, ZKSCAN3, NPPA, ACAN, NCKIPSD, HIF1AN,
CCNP, FAM107A, DCP1A, TIMP3, LRP6, ASCL1, TOPORS, SH3PXD2A, RPS4Y1, EGR3, SCAMP1, PHLPP2, ABCC1, FOXC1, COL18A1, RUNX1, PLEKHG3, BCR, LMF2, HLA-G, CENPT, SLC38A7, VAPB, C6, FXR2,
AVL9, PIK3C2B, SLC30A1, CC2D1A, IL13RA1, PRB1, EXOSC9, AGGF1, TNFRSF21, SPOCK1, BBC3, ATN1, PIN1, ABHD2, SZRD1, AGMAT, ERN2, PLEKHG6, PRPH, SLC16A3, HNF1A, SPTLC2, MBTPS1, PHKA2

Decreased expression (98):
AAAS, ACD, ACSF2, ACTC1, ADAMTSL4, ALDH2, APCS, APH1A, ARSL, ATG10, AXIN1, BCORL1, BFAR, CA7, CARTPT, CHRM4, CIDEB, CLEC4E, COBL, CRYAB, CSN2, CXCL9, CYP2A7, DCLRE1A, DECR2,
DMBT1, DOK5, DPEP1, DRP2, DUSP22, DUSP8, ECM1, EFNA1, ENTPD3, ESF1, FAM171A1, FOXD1, FUZ, GOLGA8B, GP6, GPATCH2L, GPX2, GSTCD, HLA-J, HOXC5, IL19, IRF9, KCNC3, KIF13B, KRT1,
LAIR2, LIN7B, LOC642236, LRRC15, LUZP4, MACROH2A2, MEFV, MX2, MYO1E, NUDT2, NXF2, NXPH3, OR10J1, OR7E156P, OVGP1, PACC1, PALM, PDE7B, PLEKHM2, PMEL, PRPH2, PTPRT, RAB4B, RABL6, RIC3,
RORC, S100A9, S100PBP, SEC14L5, SEMA4A, SLC24A2, SLF2, SMYD5, STAT4, SUZ12P1, TEDC2, TMPRSS5, TNFSF18, TNS2, TNS4, TUBA4B, UBTD1, VAV1, VIPR1, VPS33A, XYLT2, ZBTB22, ZFP36
